Organism: Homo sapiens
Source: Harmonizome dataset LINCS L1000 CMAP Chemical Perturbation Consensus Signatures
Set type: small molecule perturbation
Association: gene-small molecule associations by differential expression of gene following small molecule perturbation
Measurement: gene expression by L1000 assay

Increased expression (200):
PYCR1, SAE1, HLA-DRB6, TNFSF13, SELENOW, P3H2, MECR, DBR1, CDKAL1, SNRNP25, VPS33A, BSCL2, EMC6, HLA-DMA, GPATCH3, CEP70, FKBPL, TSR2, COX8A, MTMR12, TPD52L2, SNTA1, PARL, MRPL49, CSTF2,
CORO1B, BAIAP3, GCAT, PIMREG, ECEL1, TOR3A, COX17, DBP, OAZ3, ATOH1, DCTN3, CENPO, LSM4, CARD9, GNRHR, STAB2, VAMP3, WDR25, MYF6, ATP6V1F, SPINK4, SLC39A1, ZNF253, NAGA, BTD,
LMAN2L, OAZ2, BLVRB, NOSIP, H1-10, SNX3, OCEL1, PARK7, NTN3, ERLIN1, SNTG2, ZNHIT1, FAF1, ETV2, TEX41, CCDC15, UBE2L3, ABHD8, SPHK2, SYP, PRDM16, CD300C, MYL11, STX8, PIERCE1,
CDC40, ZNF552, NDUFB11, ARL3, POLR2G, SDHAF1, MYL4, SPINT2, CDK5, B9D2, TBC1D30, ELOA, WRAP53, YIPF1, WDCP, IFT56, DIABLO, MGAT4C, AP2S1, YIPF2, VPS50, CCL25, MYH3, NUCB1, DNAJC7,
INPP5J, DOLPP1, NFE2L2, SSNA1, DCTN5, DGKE, CLN5, FIG4, MTHFR, DCLRE1B, RPA2, MYL6, TRAPPC3, CREB3, MYL1, MYBPH, PIAS2, AAR2, SIX5, SURF1, FBXL15, POLB, CAPZB, PDK2, IFT122,
MAX, KSR1, EIF4A1, HAX1, SULT4A1, VAMP8, YKT6, ZNF394, ZNF442, VPS45, BAG4, CADM4, TARBP2, AURKAIP1, AK1, CENPI, HMGN2, S100A9, STK16, GPR25, COX6B1, MEA1, ABHD10, AKIP1, CD83,
GUCY2D, CSF2RA, TGFBR1, TXN2, AKR7A2, PTOV1, SLC25A11, STIP1, THAP3, POLR2C, ABHD17A, ERO1B, SSR2, FXR1, ATP5MF, ASMT, MLX, ISOC2, ZBTB6, CNGB1, CTSG, CD160, CHEK2, SCNM1, DNASE2,
PSPH, PFDN5, IDI2-AS1, SDF4, EMC9, SAMHD1, SLCO1C1, NPC2, ZNF473, H2BC3, G6PC3, GPR162, KIF20A, CALM3, NCAPH2, AP3S2, CASQ2, ERP29, DOK2, ATPAF2, TMEM106C, BIRC5, TNNC2, MT3, CYB5R1

Decreased expression (189):
TMEM50A, PTGIS, FBXW12, CCN2, F2RL1, FRMD4B, B4GALT6, HAUS2, THBS2, PKD2, DIP2A, ZNF160, NEMF, BICC1, IGF1R, FAT4, MAP4K5, VPS13C, SNX1, PRKDC, ATRX, LAMB3, WEE1, PCNX1, FHL2,
MOXD1, TAF1D, SETD5, NAB1, IFI16, PRR11, TARS1, HNRNPR, REC8, SERINC5, SPON1, CHD9, EGR2, NKTR, RASSF2, TJP1, PPP1R16B, HNRNPA3, MYC, RUFY2, GDF15, ROCK1, ZNF721, PNN, FHIP2B,
FNBP1, NEIL1, CHSY1, TRAPPC10, ZNF611, SERPINE1, CEP170B, SPG11, EBLN2, ADH1B, USP25, MYRF, FGB, CCZ1B, MGAT2, TCEA1, FNDC3A, ESF1, DMXL1, SEH1L, ALPK1, SRPK1, ST3GAL6, ASAP1, AKAP11,
SKIC3, IRS1, EVI5, PRRC2C, MTR, PLAT, EPHA2, E2F3, RBM26, IL1R1, COL10A1, TRIM22, CETN3, ELOVL5, IER3, DSG2, GPX2, MYH10, KTN1, RGS17, ATP8B1, UBR5, AHNAK2, APOH, SOCS2,
FILIP1L, MYH11, FZD6, SMCHD1, SYNJ2, VPS54, ADNP, BAZ1A, NEDD4, ATP10A, ARFGEF1, KPNB1, EGR1, TAF4B, CES1, MAB21L4, BGN, SPN, POLR1B, SH3PXD2A, PTPN11, SUCLA2, BCL2L2, FGL1, EIF3E,
UBQLN4, DCAF4, PER2, ATXN1, MTDH, CCDC102B, ATP11B, DOCK6, CCNA2, ZC2HC1A, STRN3, DUSP5, TNPO2, TUT4, LAMC2, OSBPL10, NPTN, CYP4F3, FMR1, TSPAN14, MCM3, HELZ, SS18, WWTR1, BICD2,
MS4A1, AOPEP, RNF44, GAS1, POLR2J4, SMC1A, HERC2, CSAD, SLC35E2B, SLC20A1, NOAZFP, ARID5B, EGR3, DAPP1, FNBP4, RGS14, RAPGEF2, ANXA3, RBBP8, GABRA5, SLC25A32, NR3C1, IPO7, REV1, KCNJ8,
FBXW7, WDR43, LPIN2, TCERG1, DST, RRAS2, C7, LRRC32, HNRNPDL, VCAN, LINC00667, MICAL2, PLAU, TMX1

Gene set: BRD-A37796306
